Silenced gene: TWF1
Species: Homo sapiens
Database: CM4AI KOLF21J CRISPRi Gene Perturbation Atlas, Harmonizome

Up-regulated genes (233):
AASS ABHD16A ABRA ACAP2 ACVRL1 ADGRE3 ADGRG7 ADRB1 AGR2 AJM1 ALDH6A1 ALG10B ALOX15B ANGPTL3 ANOS1 ANXA1 APOC2 APOL3 ARHGEF38 ATP5MGL B3GALT2 BARX1 BMP5 BNC1 BSX
CACNA1S CACNG3 CALCA CAPN14 CASQ1 CBY2 CCDC17 CCDC83 CDH4 CDHR5 CDK20 CEACAM5 CLDN5 CLEC2A CLEC7A CMPK2 CMTM1 COL15A1 CREB3L3 CRYBG3 CTRB1 CYSLTR1 DCLK3 DEFB135 DNAAF5
DNALI1 DVL2 DYTN EGR3 EHF ELF4 EPS8 ETNPPL EXO1 FAM187B FAM220A FAM25C FAM3D FCRLB FGFR1OP2 FLT1 FOXC1 FOXP3 GALP GARIN1A GARIN4 GARIN5B GCH1 GCNT3 GJC2
GLP2R GLT6D1 GOLGA8N GPR17 GPR37L1 GPRC5A GPRC6A GRIPAP1 GRK1 GRM3 GRM6 HADHA HBG2 HCN4 HHATL HMX3 HUS1B IDO2 IFNE IFNK IL1R2 IL22RA1 ILDR1 IMP3 IRF4
ISLR ITGB3 KLHL40 L3MBTL4 LALBA LITAFD LOC102724877 LY6G6D LY6K LYSET MAB21L3 MAL MCHR1 MDP1 MFF MIA MICALL1 MINDY1 MLN MMRN1 MRLN MVD MYF6 MYH15 NAA11
NECTIN4 NMBR NOG NTRK2 NUF2 NUPR1 OLFM4 OR10AG1 OR10G3 OR2T8 OR51A7 OTOF PABPC1L PABPC1L2A PADI4 PAX2 PAX6 PBOV1 PCDH12 PCDHA2 PCDHA8 PCDHB6 PCDHGB2 PCDHGB4 PCNX1
PDF PDZK1 PFKFB1 PHF12 PHYH PILRB PLA2G4B PLA2G4D PLAAT4 PLEKHG7 PLET1 PLPP4 POU3F3 PRB1 PRDM11 PRKACB PRSS41 PTPRA RASSF10 RHPN2 RILPL2 RIMBP2 RLN3 RNF148 ROPN1L
RP1 SACK1F SAMD11 SART1 SCNN1B SDR16C5 SF1 SHE SLC22A25 SLC25A31 SLC40A1 SLC4A1 SLC5A1 SLC6A4 SNTN SNW1 SOCS3 SPACA3 SPDYE6 SPINK4 SRPX2 SUN3 TAS2R43 TBXA2R TCP11X2
TDRD10 TDRD6 TESPA1 TIGD3 TLR8 TMCO2 TMEM156 TMEM82 TMEM86A TMIGD2 TMPRSS11F TMPRSS13 TNFSF4 TOMM20L TPPP3 TRIM50 TRIM75 TRPM5 TRPM8 TTR VEGFD VMO1 VWA1 WDR44 ZACN
ZEB2 ZMYND10 ZNF10 ZNF132 ZNF541 ZNF615 ZNF804A ZNF860
